Gene list: DOCK5
Species: Homo sapiens
Database: Harmonizome dataset LINCS L1000 CMAP CRISPR Knockout Consensus Signatures
Description: dedicator of cytokinesis 5.  (NCBI Entrez Gene Database, 80005)
Link: https://ncbi.nlm.nih.gov/gene/80005
Set type: gene perturbation
Association: gene-gene associations by differential expression of gene A following perturbation of gene B
Measurement: gene expression by L1000 assay

Increased expression (248):
RPS4Y1, LTF, RARRES1, OLFM4, EIF1AY, CYP1B1, SLC5A6, KRT19, CSGALNACT1, STXBP2, LGALS13, FIS1, GABRP, KDM5D, SFRP1, ALDH1A1, FXYD3, CSTA, TGM2, SRC, NME4, NR2F2, SNCA, S100A8, IKZF1,
ANXA1, STOM, WDR7, MSMB, CYBA, TIMM17B, IL7R, PBX1, S100P, CDH1, IFITM1, KRT15, RCAN1, CADPS2, AKAP7, MYBPC1, KRT13, CCL5, TCN1, SPINT2, TFF3, PADI2, NPY, NPY1R, ADD3,
AGR2, ST6GAL1, S100A9, SORD, TSPYL5, CLEC11A, SERPINA1, FYB1, SAT1, DLK1, MPO, BHLHE41, SORBS2, DCXR, FKBP11, ARL3, SERPINA3, HSPB1, TENT5C, NTRK2, DRC9, CST7, TARP, GPX1, SLC44A4,
ACP3, SYT1, LGALS1, FGF13, UGT2B28, CCL19, GZMK, TACSTD2, MMP7, PALLD, TSPAN13, PGD, TFF1, FABP7, NKX3-1, NEBL, CEBPA, NDUFA7, THYN1, KRT18, ZFP36L2, NBL1, KLRK1, SCGB1A1, ZBTB38,
WWOX, PSCA, USP7, SLC26A2, GRIA2, CCN2, STEAP1, MAGEA3, TXNL4A, ALDH3A1, MYB, CXCL12, AKR1C3, UAP1, MLF1, CD8A, COL21A1, LAPTM5, TMT1A, AMACR, KLF2, SERPINE2, SH3YL1, CLDN8, SCD,
LY86, EPCAM, OLFM1, IDH2, PTTG1, FKBP14, PRTN3, ENDOG, XK, FGFR3, SLC22A4, SPARC, ARHGEF6, IMPDH2, PTGES, PTP4A2, CD48, NKG7, IL2RG, FXYD5, NR1D2, TPM2, MMP12, SELENOW, HMGN5,
ALCAM, XPO7, SORL1, SMARCA2, KRT7, KLRC3, SLC15A2, NEK2, DDX3Y, TSPO, TMEM38B, TPSAB1, NDUFA1, SIRT3, ZBTB18, RPA3, CD96, DES, BCL11B, CRYBG1, C1S, CACNA1D, UBAC1, NAAA, CETN2,
POMZP3, H1-10, BLVRB, IFITM2, CTSW, SSR4, PNKP, MAGED1, SIDT1, OLR1, RPS26, AHCY, PID1, GSTT2, TMEM255A, PPM1H, TAL1, LXN, ATRAID, LDLRAP1, APOBEC3B, KRT5, CDH3, NDN, ODC1,
NPC2, CRELD2, CXCL5, ACSL6, NSDHL, ISYNA1, TXNL1, SLC27A5, RSRP1, GSTZ1, PTGS2, GPD1L, KIF20A, MACROH2A2, CCNF, PTPRD, PDLIM3, TLR1, COQ2, ACTN2, TECR, NME3, TBCD, RFC5, PARM1,
PAN2, FBXO11, PCYOX1L, C3, OTULINL, TBC1D4, CLIC2, APOC1, FAM216A, MGST2, NANS, ATP5MC2, SVIL, PDE4B, TAPBP, ISG20, SPCS1, SLIRP, COA1, IL33, MS4A3, NLGN4X, KLK3

Decreased expression (249):
XIC HS2ST1 SST DNAJA3 CADM1 PLK2 SMC1A PEG10 SPRY1 DPP4 HOPX CD36 MMP2 ARHGAP29 DDX3X CXCL14 HMGCS1 SPRED2 FGFR1 F2RL1 SULT1C2 VNN1 TXLNA HOXB6 CPE
CTSA SGK1 PPP1R3C KCTD14 MGLL INHBB KLK10 TYRP1 EXT1 HAL KDM6A GAB2 MTCL1 WSB1 TDO2 SLC38A1 CXCL2 AMOTL2 GJA1 CA2 TUFT1 FRY KRT1 CHAC1 LORICRIN
CHRNA3 AHNAK2 ASS1 SUPV3L1 CALML3 VPS72 TRIB3 NVL DSC1 GARS1 RBPMS RRAGC EIF1AX NEAT1 ZNF91 KLK5 PHACTR2 ZEB1 DSG1 KLK7 MATN2 CERS2 WASHC5 ACKR3 IGF2R
ATP6V1D NOTCH2NLA CDSN EGLN3 KLK8 EPHA2 CALML5 FSD1 MVP KRT2 RARRES2 FUT1 LIMA1 SPINK1 HMOX1 TIMP2 AURKB PUDP GPR143 PDZD2 BEX3 OSBPL10 MME BCAT1 HSD17B2
ADM NFATC3 NAV2 KLF6 SLC34A2 BTBD3 POSTN GSTM3 ESYT1 CREB1 PON3 RTN2 PTGER4 SH3GLB1 L1CAM MT1E LOXL2 LY6G6C BHMT2 COL3A1 CYP17A1 PLS3 ZNF43 STX3 FADS3
SDC4 FUT8 AHR NPC1 CLEC2B CBFA2T3 IFI6 IGSF3 RGCC PAFAH1B1 BCAR3 RAB3GAP2 PPFIBP1 PLEKHM1 IER5 GNAI1 HSPA6 LGALS4 BMP4 MOCS1 NBPF10 LGALS2 CD164 CA12 PSMF1
SWAP70 RFTN1 LSM5 PLAAT3 IFI27 KIF1A CRP ANGPT1 AIM2 NPR3 EDN1 DYNLL1 IGF2BP3 FNBP1L SNX7 TWIST1 SNAI2 NREP USP9X PLCXD1 TNFSF4 GAL ANXA9 SGCE WASHC4
HTR3A HSPA9 PKN2 PMM2 CELF1 NUAK1 IRS1 ATP2B2 COXFA4L2 SFTPB MCL1 WWC3 ATP2B1 HABP2 LPCAT1 SPINK2 ADGRL2 ZNF395 STX7 TPST2 PIK3CD MYRF PTPRC EMX2 HOXB2
ITPRID2 LCE2B ARSL SDCBP CST6 ENAH ALDH3A2 DUSP11 CD2AP ABCD3 GLS RRAS2 IRF7 NIT1 NSG1 DDAH1 ANXA4 AMIGO2 NPTX1 DOCK9 DKK4 SERPING1 ACSL4 OSBPL3 TUBB2B
TENT4A CCNB1 NNMT SLC4A2 NTAN1 TAGLN2 ARNT2 GPR137B SHMT2 ZFYVE26 ZNF281 GPC3 ZNF415 SFTPC NTRK1 CHI3L1 THY1 C4BPB MXRA5 SCGN DAB2 CTSH SPRR2B AGT
